Set: PRKACB knockdown 96h A549
Species: Homo sapiens
Database: Enrichr library L1000 Kinase and GPCR Perturbations
Set type: genes differentially expressed after knockdown, knockout, mutation or overexpression of the named gene
Resource: https://clue.io/

Up-regulated or higher (300):
ABCA11P, ACKR5, ACOXL, ADAM30, ADARB2, ADGB, AKIRIN2-AS1, AMBRA1, ANKRD36BP2, ANKS1B, AP4E1, APOE, ARIH1, ATG4B, ATXN3, B3GALT1, B3GALT5, BMP8A, BMP8B, BRWD1, BTBD18, BTG4, BTN2A1, BTN2A2, BTNL2,
C13ORF41, C2CD3, C5AR2, CACNA1F, CACNA1G, CASP10, CBFA2T2, CCDC144A, CCDC82, CDH9, CDK13, CDKL5, CEP104, CFAP43, CHRNA10, CNNM2, CNOT4, COLQ, CPLX2, CRX, CRYBA1, CRYGD, CSNK1D, CTAGE1, CTAGE11P,
CUL3, DCAF13, DCAF4, DDR1-DT, DHX16, DHX34, DIAPH2-AS1, DIAPH3, DKFZP434C153, DNAAF1, DNAJC4, DOCK9, DPP3, DRD3, DST, EDA, ELOA2, EPM2A, ERICH1, EXOC7, FABP2, FAM110D, FAM120A, FAM168A, FAM193A,
FETUB, FGF12, FKBP15, FLJ13224, FMO6P, FOXB1, FOXD2, FRMD4B, GABRR1, GAK, GDF11, GGA2, GIGYF2, GLRA1, GOLGA8G, GPR135, GPR157, GPR37L1, GREB1, GRM7, GUCY1B2, HAND2, HCFC1, HCG9, HCRTR1,
HERC2, HERC2P3, HSF4, HSPA4, HTR7P1, HTT, HUNK, HUWE1, IDUA, IFNA2, IFNA6, IFNA8, IGH, IGHV5-78, IL36R, INTS3, IQSEC2, IQSEC3, ITIH4, KATNIP, KCNA2, KCNE1, KCNK15, KCNK7, KCNV1,
KDM2A, KDM4A, KIAA1549L, KNL1, KREMEN2, KRT38, L3MBTL1, LATS1, LINC00474, LINC00588, LINC01558, LINC02249, LINC03124, LOC100130354, LOC100130741, LOC100505960, LOC100508797, LOC1720, LOC257152, LOC57399, LOC646934, LOC92249, LRRC41, LUC7L2, MADD,
MAGEC3, MAGI1, MAP3K11, MAPK8IP2, MAST2, MC1R, MCF2, MDM2, MGAT3, MKRN7P, MLL4, MLLT1, MLNR, MROH9, MSI1, MTCH1, MTOR, MUC1, MYBBP1A, MYOG, N4BP3, NEU2, NEUROG3, NIN, NIPAL3,
NPBWR2, NPRL2, NR2E3, NR5A1, NRG2, NSD3, NTN3, OR2H2, OR2J2, OR3A1, OR7A10, OR7C1, OR7E19P, OTOF, P2RX2, PACS1, PARP6, PCDHA10, PCDHB8, PCDHGA11, PDCD6, PDCL, PDX1, PFN1, PHAF1,
PHF3, PHKG2, PKD1P1, POLH, PPIAL4A, PPP1R10, PPP4R4, PRDM10, PRKCG, PRKCH, PRKRIP1, PTPN21, PVT1, QSER1, RARS2, RAVER2, RBM26, RBM4, RBMXL2, RCE1, RFC1, RGS6, RIMS2, RNF6, ROBO4,
RPA4, RPL28, RPL37, RPS6KB1, RS1, RXRB, SCRN3, SEMA3D, SENP5, SEZ6L, SHANK2, SIK2, SIN3B, SLC22A13, SLC24A1, SLC2A4, SLC6A2, SMIM14, SNTB2, SNTG2, SOX18, SPAG7, SPATA6L, SRRT, SSH3,
ST20, STK25, STK38, SUPT20H, SYCE1L, TAOK2, TAS2R13, TAS2R9, TBX1, TCAF1, TCL6, TDRD3, TEC, THPO, TMEM8B, TNP2, TNPO3, TNXB, TRIM26, TRIP11, TRMT44, TRPM1, TRPV5, TTLL5, TUBB7P,
UCP3, ULBP1, UPF3A, VENTXP1, VGF, VPS53, WNT6, XCR1, ZBTB3, ZBTB40, ZC3H3, ZCCHC14, ZKSCAN5, ZMYM5, ZNF208, ZNF257, ZNF355P, ZNF362, ZNF41, ZNF492, ZNF550, ZNF556, ZNF613, ZNF771, ZZEF1

Down-regulated or lower (300):
GID8, PHF7, TTC12, RPS6KA4, RANBP1, RDH8, STAMBP, GPR12, LLGL1, H4C6, POU6F1, DPH5, DNAJA4, NOS1, UBE2D4, AUNIP, AMELY, ATP6V0A2, ECD, LPCAT3, HHLA1, SCNN1G, ERCC8, DEFB126, MELK,
RPS29, HOXB9, ATP6V1D, SAG, RPS3A, PCBD1, TPSD1, SOX30, PCDHGA9, CNTN2, SPG21, PIWIL2, SLC2A8, LMAN2, MAGOHB, DOHH, KRTAP2-4, RGS14, POLDIP3, NABP2, CFL1, RAB5B, CASS4, MBTPS2, NCAPH,
PMFBP1, COL19A1, POU3F1, LOC100287483, ACTG1, TPSG1, POLRMT, ATXN10, POLR1E, CYP20A1, NUP85, EXOSC7, KLHL22, DBT, IGFLR1, ACTB, LRRC40, SCLY, IL26, TNK2, HTR4, CTLA4, BACH1, NF2, TLR6,
GUCA1B, ATP9B, MTMR3, TFIP11, PRSS53, EEF1A1, GMEB1, H2AP, COL4A3, SSX2IP, ADNP2, ZFP37, TMSB10, MBD3, WDR62, KRT33A, KYAT1, RHEB, RPS10, PPP1R8, SPAG11B, LINS1, PRM1, KEL, RAE1,
ALDH4A1, EDDM3A, FGF23, PREPL, KRT8, E2F1, LYZL6, IRF5, DRD2, E2F4, CRADD, DPYSL4, BRD7P3, EDDM3B, FKRP, TADA3, CNN2, C14ORF56, MPL, G6PD, TMCO1, RPS18, SEC14L3, GTSE1, CDC20,
CRYZL1, RHBDD3, SIGLEC7, RRP7A, CTNNA1, TUB, CSRP1, RTCB, MED18, MIIP, SEC22A, RPS27, MOCS3, KCNA1, ARF5, ACTL7A, RFX3, CNOT9, CHAT, MTHFR, ULK4, NAGA, RPL7, PSMC3IP, RPS14,
RAF1, FPR2, LRRC20, EXTL3, SULT1B1, MBOAT7, ENTREP2, ATXN8OS, ANXA7, VIM, SMG6, FAM224A, LMF2, HERC3, SLC9A3, CRISP1, UBE2D2, DNAJC9, BECN1, PLAA, IRF4, TAS2R4, POU3F4, CLCN4, MTNR1B,
SPINT3, DPYSL2, CRHR2, UMPS, NCLN, GBX1, MC3R, PTCD3, H2AX, FGF22, SLC22A14, AARSD1, DRG1, TCEA1, INSRR, XRCC6, TADA2A, SUMO2, PHGDH, GPX5, SPAG11A, KRT84, DNAL4, AMBP, TSR3,
PITPNB, TRAIP, NCAPH2, GART, ADGRE3, PIGC, SHBG, MYO10, NT5M, R3HCC1, IRS4, KLF12, CCNB2, LY9, NCR1, FGF18, MAP3K14, ACSM1, DDO, VAMP4, NSL1, LILRA4, USP15, ZNF280B, EXOG,
RPL41, EPPIN, WNT3, SNRNP40, RPSA, GNG13, SYDE1, TOP3A, PKD2L1, HRH3, RPL32, RGS9, EIF4ENIF1, GDF5, PIGO, RPS4X, DDX28, HOXC5, RAB3IL1, TPT1, PTPRJ, GTPBP1, PES1, DDX51, LENEP,
SNN, NLE1, FPR1, RPLP0, METTL13, ZNF35, LY6G6E, NECTIN1, NOCT, DCAF17, OSGIN2, NFX1, ADM2, PPP2R3C, MPP2, DONSON, SNX4, ACRV1, FAABTP, ADAM7, MS4A2, GOSR2, PYHIN1, TRMT61A, KHDRBS2,
TTC4, OR5I1, MAL, MPP3, PSG11, THOC5, RPN1, USP22, OSM, EIF4EBP2, POLR2I, LSM12, PLSCR2, HTR1D, MGAT5, CCNF, GLUD2, CNNM1, THAP7, LOC79999, TCOF1, FGF6, ATP5PO, ZSWIM1, IGSF9B
